# Plasmodium falciparum_human_placenta, uninflamed, acute malaria, with prior infection control_GSE7586_microbe:345

Organism: Homo sapiens
Source: Enrichr library Microbe Perturbations from GEO
Set type: genes differentially expressed after infection
Resource: http://www.ncbi.nlm.nih.gov/geo/

Up-regulated or higher (334):
ACOT4 ACOXL ACP2 ACSL1 ADGRE1 ADGRG2 ADIRF-AS1 AGR3 AKAP19 ALOX5AP ALPP ANKRD20A9P ANKRD33 ANO1 ANXA1 AOX1 APMAP APOD APOL1 ARHGAP42 ARL5A ARSI ASH1L-AS1 ATP2C2 B3GNT3
BABAM2-AS1 BAZ1A BBOX1 BBS10 BCL2A1 BCL6 BIN2 BMAL2 C10orf88 C12orf75 C1orf162 CA10 CASP4 CBR3-AS1 CCL18 CCL2 CCL3 CCL4 CCR7 CCT5 CD151 CD163L1 CDC42SE1 CEP68 CEP85
CETP CFB CH25H CHRDL1 CHST6 CKS1B CLC CLDN1 CLDN23 CLHC1 CMC4 CMKLR2-AS COX7A1 COX7B2 COXFA4L3 CPS1 CPXM2 CPZ CRH CRYBB2 CSAG3 CTAGE8 CTSH CXCL10 CXCL13
CXCL9 CYAT1 CYB5R2 DAPP1 DHRS2 DIO3 DKK1 DYNC1LI1 ECHDC3 EEIG2 EHBP1L1 ENDOU EPYC ERICH5 ESAM EXPH5 FABP4 FAM3B FAM86B1 FBXL16 FCGBP FLJ11292 FLJ13744 FLJ90680 FOS
FSTL3 FUT8 FUT8-AS1 FXYD5 FZD7 GABRB1 GALNT11 GALNT6 GBP1 GCM1 GKN1 GLCE GPD2 GPIHBP1 GSTA3 GSTT2 GTSF1 H1-0 H1-2 H2AC11 H2AC19 H2AC8 H2BC21 H2BC4 H2BC8
HLA-DMA HLA-DQA1 HLA-DRA HLF HMGN3-AS1 HOXB2 HSPA1A IAH1 IFI30 IGFBP1 IGHG2 IGK IGKC IGKV4-1 IGLV2-23 IL1R1 IL22RA2 IMPA2 INSR IQCB1 ISG20 ISM1 ITGB1BP2 KATNBL1 KCNJ2
KCNK5 KCTD3 KDM7A-DT KRT10 KRT81 KYNU LAIR2 LCP1 LEP LGALS8-AS1 LGMN LGSN LIMS3 LIMS3-LOC440895 LIN7A LINC00115 LINC01095 LINC02899 LITATS1 LNPK LOC100129104 LOC100130476 LOC100131303 LOC100133583 LOC100288618
LOC100288781 LOC100288939 LOC100288985 LOC100505497 LOC100505937 LOC100506201 LOC100506591 LOC100507328 LOC100509558 LOC100509764 LOC284561 LOC730101 LPL LRP11 LTF LXN LY6K LYPD5 MAFB MAGEA12 MAGEA2B MAGEA4 MAGEA6 MAL MAOB
MAP3K5 MAPRE3 MBIP MEFV MGST1 MIGA1 MOB3B MORN3 MRGPRG-AS1 MROCKI MSRB1 MUC15 MUCL1 NARS2 NCEH1 NEK4 NEMP1 NIN NIPSNAP3A NLGN4X NOG NOPCHAP1 NOTCH2 NPFFR2 NRAD1
NUPR1 ODAD4 ODAPH ORC3 OSR2 P4HTM PAFAH2 PAN3-AS1 PCAT6 PCAT7 PCLAF PCP4L1 PDGFD PENK PHLDB2 PIGU PIK3C2B PIP PIPOX PLAT PLAU PLEKHA7 PLEKHG1 PLPPR4 PPBP
PPIP5K2 PPL PPP1R14C PPP1R21 PRG2 PRL PRMT3 PRMT6 PRR5-ARHGAP8 RASA4 RASA4B RASA4CP RASGRP1 RDH10 RGCC RNASE11 RNF39 ROBO1 RPL38 RPS11 S1PR3 SACM1L SERPINA3 SGMS1 SGMS2
SH3TC2 SLC26A7 SLC27A6 SLC41A2 SLC7A4 SLPI SMOC2 SNHG9 SPDYE1 SPRYD7 SRSF6 ST20-AS1 ST6GALNAC3 STC1 SYNC SYNPR TAPBPL TARP TBC1D3H TGFBR1 THAP9-AS1 THBD THOP1 TLCD5 TMCO1
TMEM138 TMEM187 TMEM74B TMPRSS3 TMSB15B TMTC1 TNFRSF21 TREM1 TREML3P TRGC2 TRIM52 TRIM58 TTC8 TWIST1 TWSG1 UCA1 UCK2 USP27X-DT USP46-DT VCAN VWA5A WDR86-AS1 XIST XKRX ZBTB2
ZC3H8 ZNF217 ZNF329 ZNF554 ZNF57 ZNF595 ZNF700 ZNF823 ZP3

Down-regulated or lower (266):
ABCB1, ABCB4, ACKR1, ADGRD1, ADGRF4, AFAP1, AGTR1, ALDH1A3, ALKAL2, AMOTL2, ANGPTL1, AOC3, AQP11, AQP3, ARID3A, ARMCX2, ARMCX3, ARMCX5, ARMCX6, ARNT2, ASTE1, BASP1, BDNF, BEX1, BLCAP,
BLNK, BSG, BST2, BTN3A2, C15orf61, C1GALT1, C3orf70, C7, CARD6, CASQ1, CBLB, CCK, CCL28, CEBPA, CHURC1, CISD1, CKMT1A, CLEC3B, CLMP, CLN3, COL21A1, COL4A2, COL6A2, CORO2A, COX4I2,
CPE, CPVL, CRCT1, CRISPLD1, CROT, CRYZ, CSF3R, CTSF, CXCL1, CYP2J2, CYTL1, DAPL1, DDT, DDX3Y, DERL3, DHCR24, DLK1, DNASE1L2, DNLZ, DSPP, DUBR, DUSP23, DUSP5, EFEMP1, EGFL6,
EIF5A, ENPEP, EOGT, EPHX2, ERAP2, ERRFI1, ERV3-2, ERVFRD-1, F5, FAM114A1, FAM224B, FAM47E, FBLIM1, FCER1A, FCGR2B, FHL2, FKBP5, FLI1, FLJ44896, FMO1, FNIP2, FOXS1, GAPDH, GGTLC3, GJA4,
GNGT1, GNPDA1, GPNMB, GPR34, GPX3, GRAMD1B, GREM2, GSTA4, HDHD5, HEATR5A, HEY1, HGF, HILPDA, HK2, HMMR, HMOX1, HORMAD1, HTRA4, IFI27, IFI44L, IGF2, IGSF5, IGSF8, IL12RB2, IL33R,
INHBB, INMT, ITM2A, JAM3, JAZF1, KANK4, KBTBD8, KCNA10, KCNK3, KISS1, KLB, LAPTM5, LDLR, LINC00881, LIPG, LITAF, LOC100129550, LOC100286909, LOC100287081, LOC100288617, LOC100506941, LOC100507039, LOC154761, LOC283914, LOC645166,
LOC653513, LOC90246, LRPAP1, LRRN1, LVRN, LY6E, LYN, MAGED1, MAP7D2, MATN2, METTL21C, MME, MMP23B, MXD4, MXI1, NAA11, NANOS1, NBAT1, NECTIN4, NEK11, NNAT, NNMT, NR1D2, NR2F1, NRIP1,
OLFML3, PALM3, PARP6, PCOLCE2, PEG3, PEG3-AS1, PHETA2, PIK3R1, PKP2, PLA2G15, PLA2G2A, PLA2G5, PLCB1, PLEC, PLEKHM2, POGLUT3, PPP1R13B, PRKAR2B, PROM1, PRSS22, PRXL2B, PSTPIP2, PTX3, RAB43, RAMP2,
RDH13, RNF125, RUMY4, RUNDC3B, S100A7, SACK1D, SCCPDH, SCN1B, SECISBP2L, SEMA4B, SEPTIN1, SERPINB9, SERPINF1, SFXN3, SGSM1, SH3BP4, SH3BP5, SHROOM2, SKP2, SLC1A1, SLC25A1, SLC27A2, SLC44A3, SLFN12, SMIM20,
SNAPC1, SND1, SNX8, SPACA3, SPATC1L, SPESP1, SPX, STEAP3, SYNE3, TBX15, TCEAL4, TCFL5, TGFBR2, TIMP3, TMC5, TMEM100, TMEM191A, TMX4, TNFRSF11A, TP53TG1, TSPAN15, TXNDC5, UEVLD, USP32P2, VNN2,
WBP1L, WFDC1, WLS, WNT2, WNT5A, ZBTB16, ZDBF2, ZDHHC8BP, ZNF432, ZNF512B, ZNF562, ZNF572, ZNF614, ZNF652, ZNF667, ZNF667-AS1

Study: GSE7586
